Set: GSE114192 IntermedHyperglycemia Romania Hs Blood
Species: Homo sapiens
Database: Enrichr library Diabetes Perturbations GEO 2022
Study: GSE114192
Set type: genes differentially expressed in disease samples or models against controls
Resource: https://appyters.maayanlab.cloud/#/Gene_Expression_T2D_Signatures

Up-regulated or higher (160):
ACOT1, ADGRG6, ADIRF, AKR1C4, ALPK2, ANKRD65, ARNT2, ASPNAT, ATOH8, BFSP1, BNC2, CABP7, CAPN11, CCDC184, CCER2, CD109, CDK1, CFAP46, CGREF1, CLEC18A, CNN1, CPA5, CPLX2, CSMD2, DDX3Y,
DGKK, DIRAS2, DLGAP1, DNASE1L3, DOC2B, DTNA, E2F7, EIF3CL, ERRFI1, FAM110C, FGF7, FKBP10, FOXD1, FOXL2NB, FOXQ1, GAS1, GIMAP1-GIMAP5, GINS2, GLB1L2, GNB3, GNLY, GPR52, GREM2, GRIK4, GRM4,
GZMB, HBG1, HLF, HOMER1, HOXB7, HPGD, HS3ST3A1, IGF2, IGSF22, IL34, ISLR2, KCNK17, KDM5D, KIR2DL4, KIR2DL5A, KIR2DS1, KIR2DS2, KIR2DS4, KIR3DL2, KIR3DS1, KLRC3, KLRC4, KNDC1, LAMA2, LCNL1,
LRFN2, LRIT3, LRRC37A, LRRC66, LYPD2, MMEL1, MOXD1, MRC1, MYO7B, NINL, NOXO1, NPIPB15, NPIPB6, NPTX1, NRG4, NRXN2, NUAK1, OLFML1, P2RY1, PACRG, PADI6, PAX9, PCDHGA11, PCDHGB5, PEX11G,
PGA4, PGA5, PGBD3, PLIN1, PLPP7, PNMA6A, POC1B-GALNT4, PYGO1, RAB23, RAB38, RAP1GAP, RASIP1, RFPL4A, RFX4, RIMBP3C, RIPK4, RNF182, ROR2, RPS4Y1, RUMY1, RUMY3, SERP2, SERPINC1, SFRP4, SH3RF2,
SIK1, SKA3, SLC10A5, SLC1A7, SLC34A2, SLC45A1, SNTG2, SPACA7, SPATA9, ST18, STK32B, STYK1, SYCP2L, TBC1D3C, TFCP2L1, TM4SF19, TMEM163, TMEM31, TMTC1, TNFSF12-TNFSF13, TNFSF9, TRIM36, TRNP1, TRPM3, TSKS,
TTK, TUBB8, UBXN10, ULBP3, UMODL1, USP9Y, UTS2, UTY, ZC2HC1A, ZNF300

Down-regulated or lower (145):
CMPK2, SLC8A3, SLC6A13, MC2R, FBXO43, LPAR4, LOX, DEFA3, OGN, TMEM191B, IFI44L, ALOX12B, LAIR2, NEUROD2, S100A2, ADARB2, IFI27, SMIM1, TMEM255A, JUP, INSL6, CRMP1, SULT1A4, SYT13, BTNL3,
TMEM176B, FAM47E-STBD1, SKIDA1, CHST9, ELANE, GRIP2, ENDOU, LURAP1, KRT79, CLEC4G, TSSK2, S100B, IFITM3, GLYATL1, PRAMEF19, FZD4, NECTIN2, GSTM1, RGPD2, SLC44A5, ANKUB1, BTN1A1, CNTN1, OAS3, ISG15,
GXYLT2, SLC18A1, HDX, PRRG2, COL5A2, NME1-NME2, UGT3A1, LECT2, LIF, IFI6, GYPA, CYP4F8, TMEM176A, FAM110D, SULT2A1, NDN, CTAGE8, BEST3, IFIT3, PCDHGC5, CD177, GALNT4, LRRIQ1, CPA4, ADCY10,
FADS2, MOGAT3, IGFBP6, WFDC8, SPDYC, SIGLEC1, VWDE, TBC1D3, PSG2, HLA-DQA2, MCHR1, MUC16, SMTNL1, AGBL4, COL9A3, ASIC1, IFI44, HERC5, VWCE, SYN1, TBC1D3I, RIMBP2, SPINK2, RIMBP3B, HHATL,
INHBE, IZUMO1, CHRM2, LIMCH1, DLL4, CLEC18C, SYCP1, CHRNA6, IQCK, SACK1A, KCNS1, CXCL14, PEG10, KCNK7, ARHGAP44, SYBU, RHAG, DDI2, NDUFC2-KCTD14, RSAD2, CYP4F11, FAM3B, CNN3, FRMD6, ERCC6L,
NPB, RAB25, LGALS9B, FFAR3, RPRM, ERC2, CD276, FAM177B, RPS10-NUDT3, OR2L13, AOC1, DMBX1, ILDR1, DMRTC2, CELF6, IFIT1, AKR1C2, TGFB2, PNLIPRP1, RPSA2
